Gene list: CPC008 A375 6H-BRD-K57592392-10.0
Species: Homo sapiens
Database: Enrichr library LINCS L1000 Chem Pert
Set type: genes differentially expressed after treatment with a drug or compound
Resource: https://clue.io/

Up-regulated or higher (21):
- ARHGAP19 (Rho GTPase activating protein 19)
- CAPNS1 (calpain small subunit 1)
- C6orf62 (chromosome 6 open reading frame 62)
- BABAM2 (BRISC and BRCA1 A complex member 2)
- CLDN7 (claudin 7)
- GAP43 (growth associated protein 43)
- CAPG (capping actin protein, gelsolin like)
- HGD (homogentisate 1,2-dioxygenase)
- ABHD5 (abhydrolase domain containing 5, lysophosphatidic acid acyltransferase)
- CCR9 (C-C motif chemokine receptor 9)
- COL10A1 (collagen type X alpha 1 chain)
- CREB1 (cAMP responsive element binding protein 1)
- ARMC9 (armadillo repeat containing 9)
- IFNGR1 (interferon gamma receptor 1)
- HDGFL3 (HDGF like 3)
- ARHGAP22 (Rho GTPase activating protein 22)
- NTRK2 (neurotrophic receptor tyrosine kinase 2)
- TRAPPC3 (trafficking protein particle complex subunit 3)
- CCKBR (cholecystokinin B receptor)
- GADD45B (growth arrest and DNA damage inducible beta)
- ATP6V0E1 (ATPase H+ transporting V0 subunit e1)

Down-regulated or lower (31):
AOX1 BCKDHB BRD3OS CIB2 CLCNKB CPA2 DTX2 DYNLT3 FAM193B FSD1 GINS3 IL16 IPO7 MARS1 NRIP3 PLA2G2E PPP2R5D PVR SIGLEC8 SPICE1 TANC2 ZNF407 ZNF783 ZNF787 ZNF79
ZNHIT2 ZNHIT3 ZNHIT6 ZWILCH ZWINT ZXDC
